Gene set: Wap Four-Disulfide Wfdc2 Respiratory GSE129006 1
Species: Mus musculus
Database: Enrichr library RNAseq Automatic GEO Signatures Mouse
Study: GSE129006
Set type: genes differentially expressed between conditions of a GEO RNA-seq study

Up-regulated or higher (250):
5730416F02Rik, A2m, Abat, Abcb7, Acss3, Adam3, Adamts12, Adora1, Agl, Agr2, Akap9, Aldoc, Alg10, Ammecr1, Ankrd28, Arhgap5, Ark2n, Ash1l, Atad2b, Atl3, Atp12a, Atp13a3, Atp7a, Atrx, Azin1,
B3gnt3, BC067074, Bhlha15, Brwd3, Btbd3, Btbd7, C77370, Cab39l, Calb2, Capstert, Casp8ap2, Catspere2, Cavin4, Ccdc39, Ccdc88c, Cckar, Ccl21d, Cdh16, Cep290, Cftr, Chst5, Col25a1, Col6a4, Crh, Crocc2,
Ctsq, Cubn, Cxcl14, Cybrd1, Cyfip2, Dach1, Ddx21, Deup1, Dlk1, Dnah11, Dnah12, Dpp8, Ebf2, Edem3, Edn3, Eef2k, Efhd1, Efna3, Egln3, Eif4a-ps4, Entpd4, Erap1, F13a1, Frrs1l, Gabrd,
Gbe1, Gcc2, Gfpt1, Gipr, Gja1, Gk, Gm10052, Gm10259, Gm10780, Gm12161, Gm12263, Gm12397, Gm12669, Gm12844, Gm13378, Gm14117, Gm14173, Gm14388, Gm14421, Gm14586, Gm16089, GM26602, Gm28036, Gm28437, Gm29397,
Gm3436, Gm3667, Gm45062, Gm45234, Gm4735, Gm4767, Gm5449, Gm5537, Gm5829, Gm5898, Gm6565, Gm6750, Gm6916, Gm7019, Gm8226, Gm9762, Gm9938, Golph3, Gpam, Gprin3, Gvin3, Gys1, H1f7, Hapln1, Hif1a,
Hmga2, Hook1, Hydin, Il11ra2, Inpp4b, Irs1, Isca1, Itga2, Kif13b, Kif2b, Klk10, Klk13, Larp4, Ldhc, Lmbrd2, Lnpep, Lrrk2, Lypla1, Lyst, Magi3, Mal, Map3k15, Map3k19, Pcm1, Mbnl3,
Mia2, Moap1, Mrip-ps, Mtr, Mug1, Myh13, Narf, Nos2, Nppc, Npy2r, Nr2c2, Nsf, Oxr1, Pcdhac1, Pcdhga7, Pcyt1a, Pdcd5-ps, Pdk1, Pdpr, Pex26, Pgam1, Pggt1b, Pgm2, Phyh, Pla2g4c,
Plac1, Plb1, Ppat, Ppp1ccb, Ppp1r2-ps4, Ppp1r3b, Prex2, Prm2, Prom2, Prr14l, Prrg3, Prss42, Prxl2a, Psat1, Ptges, Ptges3-ps, Pwwp3b, Pygl, Rab27b, Ranbp2, Rapgef5, Rbm41, Rbm6-ps1, Rgs22, Rhof,
Rmdn2, Rnf6, RP23-325D10.3, Rpl10-ps1, Rps6ka3, Rreb1, Ryr2, S1pr3, Sack1b, Scd2, Senp5, Skic3, Slc35a3, Slc38a3, Slc60a1, Slc6a14, Slc8a1, Smarca5, Sms-ps, Sntb1, Snx30, Sorbs1, Sparcl1, Spata18, Spta1,
Sptb, Spz1, Srcap, Stab2, Stat1, Steap4, Ston1, Susd2, Tcf20, Tmed2b, Tmod3, Tob1, Trim34a, Tulp2, Usp46, Utp14b, Vmn2r15, Vps13a, Vps13c, Zbed6, Zfp445, Zfp708, Zfp871, Zfp930, Zfp966

Down-regulated or lower (250):
Mfap5, Gm20605, Upf3b, Gje1, Asprv1, Trbc2, Snx22, GM10038, Sgk1, Cd37, Dtx3, Mrpl48-ps, Tgfbr3l, Miip, Tagln, Sgpp2, RP23-281F13.1, Hpx, Ccn1, Ngp, Tnfrsf25, Rps15a-ps8, Acrbp, Unc13a, C3,
Rpgrip1, Gm13328, Tmsb10b, Gm8355, Cyp4b1, Iglc1, Cdhr4, Wdr97, Gm10563, Marco, BC100530, Gm42933, Mafg, Lgals4, Mrpl35, Ear1, Ces1e, Niban3, Treml2, Podn, Fcamr, Csta3, Scgb1c1, Tcirg1, Gm5575,
Rps3a3, Usp17la, Gm15703, Rbfox3, Pwwp4a, Tle2, Sod3, Rab44, Gm3375, Ttll3, Fmo1, Luc7l3, Atg16l2, Rarres2, Zfp949, Igfbp1, Chrnb1, Tpsb2, Slc16a11, Itga10, Znrf1, Id1, Igfbp2, H4c16, Avil,
Hba-ps4, Acot1, Scgb1a1, Hilpda, Fam193b, Upk3b, Rbm38, Mcoln1, Pdia2, Gm7468, Slc17a2, Ramp1, Itga2b, Gpt, Leng8, Ccnl2, S100a8, Xlr4c, Trim29, Mrgprc2-ps, Cyp4f15, Upk1b, Fkbp6, Chkb, Lipe,
Gigyf1, Sap25, Egr1, Hyi, GM20678, Krt79, Upk3bl, Tnfsf14, Gchfr, Gm3095, Ltb, Tbx6, Prokr2, Lime1, Gpnmb, E4f1, Adcy4, Bpifb5, Doc2g, Apoa1, S100a9, Ciart, Atp6v0d2, Dusp1, Gm2606,
Iglc3, Ly6a2, Serpinf2, Rgs11, Plac9, Gm6166, Wnt6, Snrnp48, Mag, Cdh13, Igkc, Acaa1b, Ly6a, Cd300a, Mettl17, Gm13722, Gabre, Muc6, Gm12481, Clec1b, Il18, Gm20768, Gm14279, Ppox, Dalrd3,
Itih4, Rps19-ps6, Scg5, Gm3508, Ap1s3, Cldn15, Glipr1, Clasrp, Cd2, Slc17a9, Rxfp4, Nxph3, Rps26-ps1, Arrb2, Adam8, Pou1f1, Exosc7, Gm20708, Fxyd6, Klhdc8b, Fah, Vtn, Ly6g, Angptl4, Snhg11,
Abcc5, Pcna-ps2, F7, Tyrobp, Cenatac, Rpl3-ps1, Mmp9, Ltf, Gm26983, Epb41l4a, Bpifb1, Tmem202, Zfp692, C4b, Batf, Dusp8, Eif3s6-ps4, Adamts10, Trgc1, Prr15, Camk2n1, Pamr1, Gm2098, Catsper4, Cd59a,
Ccl6, Glrb, Cxcr2, AC149090.1, Pxdc1, Tmem86b, Gm5510, Thbs3, Ca4, Gm3336, D930048N14Rik, Unc45b, Adam33, Zmynd15, Gp5, Carmil3, Insl3, Cd79a, Zic1, Stmn2, Rasgef1a, Stx4a, Afm, Apob, Tmem35b,
Plet1, Gm20656, Slx1b, Ccn2, Cd68, Kcnc3, Nrbp2, Cfb, Fetub, Ptprcap, Trim43b, Gm7609, Gm6429, Slc25a27, GM17305, Vwf, Yipf7, Gmip, Cyp1a1, Tmem100, Csf3r, G530012D18Rik, Zfp579, C2, Crlf1
